MFSD12
Homo sapiens, CM4AI KOLF21J CRISPRi Gene Perturbation Atlas, Harmonizome

Up-regulated genes (219):
A3GALT2 ABCA10 ABCC9 ACE ADARB1 AKR7A3 ANAPC11 APBB1IP APOL4 ARHGAP36 ARHGEF38 ATP5MGL AWAT1 BHLHE40 C11orf86 C19orf67 C1QTNF9B C22orf31 C7orf57 CABP4 CAGE1 CARD18 CASQ2 CCDC13 CCDC9
CCNJL CDHR4 CFAP206 CFAP53 CLCA4 CLIC5 CLSTN3 COXFA4L2 CPED1 CPNE5 CPSF1 CREBBP CSNK2A2IP DCAF17 DCDC1 DNAH12 DNAI7 DRC1 DUOXA1 DUSP26 EGR3 ELN ENTPD3 EPO FAM186B
FAM209B FAM216B FAM240A FAM81B FARS2 FBXO17 FBXO40 FCGR2A FMO1 FOLR1 FPR2 FZD1 GABRR1 GALNT15 GALNT5 GHRH GJB3 GLUD1 GNAT2 GNG13 GOLGA8H GPRC5D H2AC6 H2BC11 H2BK1
H2BW1 H3C13 HBZ HMCES HNF1A HOXB1 HSD3B7 IFT27 IGFL3 IL17REL IL27 IL33 ITGAX ITK KATNAL1 KCNE1 KCNMB1 KIAA2012 KIAA2013 KIF12 KLF17 KLK5 KNG1 KRTAP13-4 LCN1
LOC124903233 LONRF3 LRRC46 LY6L LY96 LYG2 MACIR MAGEA2 MAP6D1 MAPK11 MAPK8IP2 MARCOL MC5R MCHR1 MMEL1 MRLN MS4A3 MSANTD1 MTTP NCS1 NEURL3 NPIPB2 NRF1 NUDT7 NXNL1
OR2B6 OR6J1 OSR2 OTOP2 OVCH1 PADI1 PADI3 PCDHA7 PCDHA8 PDE7B PEAK1 PKHD1L1 PLA2G1B PLLP PNLIPRP1 PON3 POU2F2 POU4F1 PPP1R14C PPP1R14D PRH2 PRSS21 PRSS36 PTH PTH2
QPCT R3HDML RAB44 RAPSN RASGRF1 RASSF6 RBP4 RGS11 RLN3 RSPH4A RSPO1 RTBDN RUFY4 S100A14 SAMD7 SESN3 SKAP1 SKI SLA2 SLC11A1 SLC26A8 SLC2A7 SLC35D3 SLC46A3 SLC7A4
SLFN14 SLX1B SNTG2 SP5 SPATA32 SPC25 SPDEF SPEM1 SPINT3 STING1 SYNDIG1L SYTL4 TAF10 TAF4 TBC1D3B TBX10 TBX3 TCN1 TERB1 TGM1 TIGD3 TMEM176A TMEM236 TMEM38B TMUB1
TPPP3 TREX2 TRIM75 TRIM77 TRPC5OS TTC22 TTLL13 TUBA3D UBE2L3 VAV2 VWA3B WDTC1 YY1AP1 ZDHHC24 ZFP57 ZNF273 ZNF575 ZNF7 ZXDB
